Organism: Homo sapiens
Source: Harmonizome dataset LINCS L1000 CMAP Chemical Perturbation Consensus Signatures
Set type: small molecule perturbation
Association: gene-small molecule associations by differential expression of gene following small molecule perturbation
Measurement: gene expression by L1000 assay

Increased expression (321):
RPL30, CAB39, RPLP0, ISOC1, LALBA, PGR, RPS13, HAND2, IL4R, PLCXD1, RPS27, RPL9, RPS14, TIAM2, IFNW1, OR11A1, URGCP, GDAP1L1, MYO16, CEACAM3, EFNA1, PRKCB, EXOC6B, LIM2, PRDM10,
NALF1, ZFC3H1, H2BC13, F11R, PTGER3, RPS15, TREML2, ZNF609, HOXC5, GREB1, TAP2, HGFAC, OR3A3, DAPK1, FKBP6, SLC6A14, NPY1R, GUCA1A, CDC37L1, PSIP1, PSPC1, CELA2B, ATF7IP2, NPY5R, TUT7,
LPGAT1, STRADA, HOXD11, RBM19, SEMA6D, DGCR5, LGI2, BLCAP, RLN1, SRCAP, TOP1, CALCB, GCM1, PTTG1IP, CASS4, LDAH, SLC9A6, USP20, CD200, RLN2, CNMD, FH, RGS6, SERPINB13, NPTN,
RPS2, RAB21, GJA4, SLC25A5, PGBD5, PDE10A, FSCN1, SPINT1, FMOD, MAPKBP1, XCR1, TMEM87A, AGTR2, FGF13, ACAD8, PHKG2, GJC2, FLRT1, MYO7B, TAOK3, GAD2, CXCR1, OPN3, GFM1, PLCH2,
TIMM17B, RPL27, CYP11B2, MAD2L1BP, SCAND2P, HIC2, NCAPD3, OR7A10, KIF24, OR2F2, EFNB3, TBX4, LDB3, SLCO1A2, MFAP3, RNF111, SPATA2, XIAP, SLC28A3, ZNF135, SOX17, ST14, YIPF6, PPP1R16B, AGO4,
TRPC6, GATA1, CYRIA, TAP1, IFNA16, OMD, ACTL8, MORN1, RCL1, THOC2, TRHR, CSN2, PIGZ, GAREM1, PIK3R4, ELF4, PDZD7, RPL28, LSAMP, SPINT3, KIFC3, NHLH1, NFRKB, PDE1B, SLC18A2,
DMTF1, BAHD1, KDM7A, SOX3, ZNF592, TSPAN8, UPK1A, ZNF510, KCNJ6, RRH, PHF20L1, SDF2L1, CDH4, USP53, ALDH1A2, SLC22A13, SLC2A4, RFX3, RMI1, KHDC4, GHSR, UVRAG, SMCHD1, EPN1, CCR4,
MPIG6B, PPM1D, PI4K2A, DCLK2, FCGR1A, RMDN3, MTO1, JAK2, MRTFA, GDPD3, ALOXE3, CDK13, UPK3B, MVB12B, SIGLEC6, TNFAIP8, ZNF814, NKX2-2, PLEKHA8P1, AVPI1, RAVER2, OR7A17, MAML3, DNASE1L2, PDE8A,
SH3GL3, TNKS2, PCDH9, KCNJ4, RBBP6, GPR153, CBFA2T3, FOXJ1, CYTH3, TRPM4, NOL4, PNMA3, IMPG1, DRD5, RPL39, RPS3, HSPB7, PPBPP2, MS4A2, COL17A1, PVT1, HTR2B, CMAS, GRK1, ZNF106,
RAB33A, MANF, SEMA4D, CAMKV, CDC5L, ATP6V0B, SPIB, KCNC2, TUBGCP4, DPT, BAMBI, GPR173, UBE4A, HPGD, ODAD2, RHOBTB2, ZNF271P, AKAP7, TPPP, SLCO5A1, PLXNB3, GYG2, MAK, MYO1E, AGPAT4,
MYL3, NT5DC3, DOK5, IGF2R, LRP4, ATP6V1E1, IL2RG, DPYSL4, SEMA4A, IL18BP, SLC24A3, CRYBG3, KRT83, PDIA2, RPL7A, EML1, MUC2, GPX7, C6orf47, PPP2R5D, RUFY2, MPI, CUZD1, AOC3, MTM1,
CEP76, NRBF2, CGB3, PAK3, ADPGK, ST18, KCNB1, TUT1, GLI1, AQP7, EVX1, NAAA, MAST4, ATP6V0A2, CDC45, TLE4, LOXL3, NSG1, SLBP, INKA2, SELP, CHRNA2, AIFM1, LIMK2, PSMD11,
MARCHF3, PLIN4, EDRF1, HADHA, RPS4X, ZNF205, MMP28, SLC12A1, PDIA3, KIF20B, HOXC4, ELP1, WIF1, EBLN2, CHAF1B, CCN4, RPRD2, RALGPS1, PDE9A, NCAN, HAPLN2

Decreased expression (232):
NME1, PTPRK, DDX18, HTRA1, CNGB3, FAM193B, ZNF395, DENND2B, F12, TSN, PPM1F, SCNN1G, DDX41, AKIP1, BANF1, FAM114A1, ASB13, RAB1B, ATF6B, IFITM2, HSBP1, H2BC5, SUPV3L1, CNN3, DDX39A,
GALNT7, CIAO1, MMACHC, LHFPL6, HSPBP1, GSR, KRT12, WNT16, CIAO3, ABCC8, TRIM3, IFITM3, ANAPC2, LINC00623, PTPN4, COA3, PCGF2, TFDP3, MACROD1, TAF10, GPX1, NR2C2, MAN2B1, MARCKS, ARF3,
SLC16A6, HIGD2A, AMELY, SERPINB1, FANCA, PIAS2, ZNF580, MUC7, HNRNPH1, RPL23AP7, SH2D4A, HADHB, CEP112, MRGBP, ETNK2, BIRC5, BMPR1B, HOXB9, PCLO, GTF2F2, ACOX2, UFM1, IMMT, PGAP6, PSMB3,
PSMB6, RASSF8, GNG12, MIR600HG, VPS51, ETFB, AGL, SP140L, KCNC4, TADA3, KCNC3, DNAJC28, C1orf159, CDK6, LYRM4, CRCP, FKBP1A, PVR, TAF1C, CDC7, CD5L, GADD45B, TRMT1, ACKR5, RRAGB,
RMND5B, SPATA20, MMP27, MTARC2, USF2, FIBP, MAPRE3, REPIN1, CDHR1, SMARCD3, ART3, EMC6, ARHGAP12, ERAL1, VAMP4, TRMT112, RNASEH2A, NAP1L4, NUDT15, SLC39A9, ABCB11, TUBA1B, MID1IP1, ARSL, MAP3K11,
ABCB7, U2AF2, GLB1L, UQCC1, LINC01278, NIP7, ZNF302, TPD52, OLFML2A, COTL1, HBB, LPO, MARCKSL1, GATD3, CD302, MET, HLA-F-AS1, CYP3A4, NUDT3, PDK2, ALDH1A1, PEF1, SPANXD, ZGPAT, EIF4EBP1,
PRDM16, HTR5A, GSTM4, RPH3AL, PRR15L, PARVA, SOX9, SCARB2, SAC3D1, IFNGR2, ARHGEF28, PLAAT2, ELMO3, FZD7, IL6ST, GSTM1, RHCG, SIPA1L3, PROS1, LASP1, ICAM3, RBCK1, ERCC1, COL4A1, KCNIP1,
COPS7B, RUVBL2, ABLIM3, ABCC6, SYNPO, CHKB, SMUG1, UBE2C, RBFOX2, SIX2, MINAR1, LILRP2, ANAPC15, NCBP2, PLA1A, TTLL1, PPP6R3, DDX19A, LINC00339, FAM13A, NPY6RP, GPBP1L1, SENP3, OTUB1, AIMP1,
PIP4K2B, MSL2, KLF12, AGFG2, C1QTNF1, METTL17, GDF11, FAM168A, HMGCS2, MSN, SLC29A2, KCNQ1, AP1M2, UBASH3A, TRPM2, WDR45B, ACVR2A, NETO2, PIP, PIK3IP1, VIM, VPS37B, KAT2A, NOL10, FASTKD1,
GATB, SLC4A7, APAF1, RTL8A, CPS1, ITGA5, EDA2R

Set: BRD-K25330450
